# mafenide-5079

Organism: Homo sapiens
Source: Harmonizome dataset CMAP Signatures of Differentially Expressed Genes for Small Molecules
Set type: small molecule perturbation
Association: gene-small molecule associations by differential expression of gene following small molecule perturbation
Measurement: gene expression by microarray

Increased expression (100):
TBXA2R, BHMT2, MMP9, PPARD, MDM4, PPP1R7, HERC4, PHF7, GSTA1, GSK3A, PPP1R12B, BRF1, SEZ6L, CALCRL, MTCP1, MAP2K7, BAZ1B, ACOT11, CREB5, ST6GAL1, DCLK2, USP2, KLHL22, LILRA4, CEACAM6,
PPARA, SCNN1A, ZNF528, MC3R, TEX12, CFHR5, OLFM1, PCOTH, MUC8, RPS2, TNK2, APAF1, ZNF460, HDAC11, NPVF, GPRIN2, PKD1, KCTD14, HOXB2, CCDC28B, COL21A1, CYRIB, MTCL2, RUNX1, SCAF4,
VCAN, GPR22, ADGRL3, IGKV3-20, CPZ, CASS4, RYR2, BUB1, PTPRR, PBX2, ACSM3, DNAJA4, CORO2B, PHLDB1, CIDEB, GRM4, SCAPER, PRSS50, BAIAP3, TRIM33, ASIC1, ICOSLG, LOC729164, LSS, GLE1,
TBCD, TTC12, MMP13, ANGEL2, ZCCHC4, FCER1A, FABP1, ANK1, LRRC1, B3GNT4, AIM2, DSCAM, LINC00260, GPATCH4, MFAP3L, GIPR, RNF126P1, PREX2, LINC00115, FBXO4, CLEC1A, CRYBG2, MEF2D, SULF1, CLCA2

Decreased expression (97):
- ABHD18 (abhydrolase domain containing 18)
- ABTB2 (ankyrin repeat and BTB domain containing 2)
- ARHGAP45 (Rho GTPase activating protein 45)
- ATP13A2 (ATPase cation transporting 13A2)
- BAK1 (BCL2 antagonist/killer 1)
- BBOF1 (basal body orientation factor 1)
- BCAS3 (BCAS3 microtubule associated cell migration factor)
- BCL9 (BCL9 transcription coactivator)
- C14orf93 (chromosome 14 open reading frame 93)
- CA5B (carbonic anhydrase 5B)
- CD82 (CD82 molecule)
- CFAP69 (cilia and flagella associated protein 69)
- CIRSR (corepressor of RBPJ and splicing regulator)
- CLIP4 (CAP-Gly domain containing linker protein family member 4)
- CLUHP3 (CLUH pseudogene 3)
- CNN1 (calponin 1)
- CNPY3 (canopy FGF signaling regulator 3)
- COG7 (component of oligomeric golgi complex 7)
- CORT (cortistatin)
- CPEB1 (cytoplasmic polyadenylation element binding protein 1)
- CRYL1 (crystallin lambda 1)
- CSF1R (colony stimulating factor 1 receptor)
- CTNNBIP1 (catenin beta interacting protein 1)
- CXCL2 (C-X-C motif chemokine ligand 2)
- CYP27B1 (cytochrome P450 family 27 subfamily B member 1)
- CYP2R1 (cytochrome P450 family 2 subfamily R member 1)
- DAPP1 (dual adaptor of phosphotyrosine and 3-phosphoinositides 1)
- DCAF4 (DDB1 and CUL4 associated factor 4)
- DLK2 (delta like non-canonical Notch ligand 2)
- DNAJC28 (DnaJ heat shock protein family (Hsp40) member C28)
- EDIL3 (EGF like and discoidin domains 3)
- ETAA1 (ETAA1 activator of ATR kinase)
- FDXR (ferredoxin reductase)
- FPGS (folylpolyglutamate synthase)
- GARRE1 (granule associated Rac and RHOG effector 1)
- GBF1 (golgi brefeldin A resistant guanine nucleotide exchange factor 1)
- GPX2 (glutathione peroxidase 2)
- H3C1 (H3 clustered histone 1)
- HOOK1 (hook microtubule tethering protein 1)
- IFI6 (interferon alpha inducible protein 6)
- IFT54 (intraflagellar transport 54)
- ISYNA1 (inositol-3-phosphate synthase 1)
- ITK (IL2 inducible T cell kinase)
- KLK6 (kallikrein related peptidase 6)
- LATS1 (large tumor suppressor kinase 1)
- LDAF1 (lipid droplet assembly factor 1)
- LTBP2 (latent transforming growth factor beta binding protein 2)
- MBL1P (mannose binding lectin 1, pseudogene)
- ME3 (malic enzyme 3)
- MON1B (MON1 vesicular trafficking associated B)
- MPI (mannose phosphate isomerase)
- MRM1 (mitochondrial rRNA methyltransferase 1)
- MX1 (MX dynamin like GTPase 1)
- NFKBIL1 (NFKB inhibitor like 1)
- NLRX1 (NLR family member X1)
- NR2C2 (nuclear receptor subfamily 2 group C member 2)
- NTSR1 (neurotensin receptor 1)
- OSMR (oncostatin M receptor)
- OVGP1 (oviductal glycoprotein 1)
- PCOLCE (procollagen C-endopeptidase enhancer)
- PHEX (phosphate regulating endopeptidase X-linked)
- PITPNM1 (phosphatidylinositol transfer protein membrane associated 1)
- PLEKHG6 (pleckstrin homology and RhoGEF domain containing G6)
- POLE (DNA polymerase epsilon, catalytic subunit)
- PRICKLE3 (prickle planar cell polarity protein 3)
- PRR15L (proline rich 15 like)
- PRR7 (proline rich 7, synaptic)
- PSKH1 (protein serine kinase H1)
- QSER1 (glutamine and serine rich 1)
- RNF31 (ring finger protein 31)
- SCIN (scinderin)
- SCN8A (sodium voltage-gated channel alpha subunit 8)
- SH2D2A (SH2 domain containing 2A)
- SH3GLB2 (SH3 domain containing GRB2 like, endophilin B2)
- SIRAL2 (SIR2 antiphage like 2)
- SLC36A1 (solute carrier family 36 member 1)
- SOBP (sine oculis binding protein homolog)
- SPTBN2 (spectrin beta, non-erythrocytic 2)
- STBD1 (starch binding domain 1)
- STXBP2 (syntaxin binding protein 2)
- SUGCT (succinyl-CoA:glutarate-CoA transferase)
- SYTL2 (synaptotagmin like 2)
- THRAP3 (thyroid hormone receptor associated protein 3)
- TIMM50 (translocase of inner mitochondrial membrane 50)
- TMEM121 (transmembrane protein 121)
- TOR4A (torsin family 4 member A)
- TRMT2A (tRNA methyltransferase 2A)
- TUBA3C (tubulin alpha 3c)
- USB1 (U6 snRNA biogenesis phosphodiesterase 1)
- VPS33A (VPS33A core subunit of CORVET and HOPS complexes)
- WDR19 (WD repeat domain 19)
- ZNF230 (zinc finger protein 230)
- ZNF426 (zinc finger protein 426)
- ZNF668 (zinc finger protein 668)
- ZNF711 (ZFX family zinc finger ZNF711)
- ZNF767P (zinc finger family member 767, pseudogene)
- ZNF787 (zinc finger protein 787)
